Organism: Homo sapiens
Source: Enrichr library LINCS L1000 Chem Pert
Set type: genes differentially expressed after treatment with a drug or compound
Resource: https://clue.io/

Up-regulated or higher (99):
- AASS (aminoadipate-semialdehyde synthase)
- ACSF2 (acyl-CoA synthetase family member 2)
- ACTL7A (actin like 7A)
- ADRA1A (adrenoceptor alpha 1A)
- ANK1 (ankyrin 1)
- AP2B1 (adaptor related protein complex 2 subunit beta 1)
- APOOL (apolipoprotein O like)
- ARHGEF12 (Rho guanine nucleotide exchange factor 12)
- ARID4B (AT-rich interaction domain 4B)
- ASPN (asporin)
- ATP2B2 (ATPase plasma membrane Ca2+ transporting 2)
- CALY (calcyon neuron specific vesicular protein)
- CD320 (CD320 molecule)
- CDC42EP1 (CDC42 effector protein 1)
- CEP76 (centrosomal protein 76)
- CHN1 (chimerin 1)
- CMAS (cytidine monophosphate N-acetylneuraminic acid synthetase)
- CPD (carboxypeptidase D)
- CTNNAL1 (catenin alpha like 1)
- DNAJB4 (DnaJ heat shock protein family (Hsp40) member B4)
- DNMT1 (DNA methyltransferase 1)
- DPT (dermatopontin)
- DUSP7 (dual specificity phosphatase 7)
- DYRK3 (dual specificity tyrosine phosphorylation regulated kinase 3)
- EDA2R (ectodysplasin A2 receptor)
- EID1 (EP300 interacting inhibitor of differentiation 1)
- EPB41L2 (erythrocyte membrane protein band 4.1 like 2)
- ETF1 (eukaryotic translation termination factor 1)
- FASTKD5 (FASTK mitochondrial RNA regulator 5)
- FOXF1 (forkhead box F1)
- GPR161 (G protein-coupled receptor 161)
- HDC (histidine decarboxylase)
- HSPA13 (heat shock protein family A (Hsp70) member 13)
- IFNAR1 (interferon alpha and beta receptor subunit 1)
- IGFALS (insulin like growth factor binding protein acid labile subunit)
- IGHMBP2 (immunoglobulin mu DNA binding protein 2)
- IL16 (interleukin 16)
- IL17RB (interleukin 17 receptor B)
- IMPG1 (interphotoreceptor matrix proteoglycan 1)
- ITCH (itchy E3 ubiquitin protein ligase)
- ITGA2B (integrin subunit alpha 2b)
- ITGB1BP1 (integrin subunit beta 1 binding protein 1)
- ITM2B (integral membrane protein 2B)
- ITSN1 (intersectin 1)
- KATNA1 (katanin catalytic subunit A1)
- KBTBD2 (kelch repeat and BTB domain containing 2)
- KCND3 (potassium voltage-gated channel subfamily D member 3)
- KCNJ12 (potassium inwardly rectifying channel subfamily J member 12)
- KCNK7 (potassium two pore domain channel subfamily K member 7)
- KIR2DS5 (killer cell immunoglobulin like receptor, two Ig domains and short cytoplasmic tail 5)
- KPNA6 (karyopherin subunit alpha 6)
- KPNB1 (karyopherin subunit beta 1)
- LHX1 (LIM homeobox 1)
- LIMCH1 (LIM and calponin homology domains 1)
- LRTM1 (leucine rich repeat transmembrane protein 1)
- LSM14A (LSM14A mRNA processing body assembly factor)
- MAPRE3 (microtubule associated protein RP/EB family member 3)
- MARS1 (methionyl-tRNA synthetase 1)
- MOCS2 (molybdenum cofactor synthesis 2)
- MPP3 (MAGUK p55 scaffold protein 3)
- MPZL1 (myelin protein zero like 1)
- MVB12B (multivesicular body subunit 12B)
- MYCBP (MYC binding protein)
- NOLC1 (nucleolar and coiled-body phosphoprotein 1)
- NPEPL1 (aminopeptidase like 1)
- NR3C1 (nuclear receptor subfamily 3 group C member 1)
- NRXN2 (neurexin 2)
- NTRK2 (neurotrophic receptor tyrosine kinase 2)
- OGT (O-linked N-acetylglucosamine (GlcNAc) transferase)
- PAX4 (paired box 4)
- PHC1 (polyhomeotic homolog 1)
- PHKA1 (phosphorylase kinase regulatory subunit alpha 1)
- PKLR (pyruvate kinase L/R)
- PLCE1 (phospholipase C epsilon 1)
- PLEKHH3 (pleckstrin homology, MyTH4 and FERM domain containing H3)
- PNMA2 (PNMA family member 2)
- PPIA (peptidylprolyl isomerase A)
- PPP2R5E (protein phosphatase 2 regulatory subunit B'epsilon)
- PRPF18 (pre-mRNA processing factor 18)
- PRPF4 (pre-mRNA splicing tri-snRNP complex factor PRPF4)
- PTMA (prothymosin alpha)
- RBM8A (RNA binding motif protein 8A)
- REEP4 (receptor accessory protein 4)
- RPA1 (replication protein A1)
- RPAIN (RPA interacting protein)
- RREB1 (ras responsive element binding protein 1)
- SIGLEC8 (sialic acid binding Ig like lectin 8)
- SNX11 (sorting nexin 11)
- SPICE1 (spindle and centriole associated protein 1)
- SYNRG (synergin gamma)
- TAPBPL (TAP binding protein like)
- TCP11L1 (t-complex 11 like 1)
- TGFBR2 (transforming growth factor beta receptor 2)
- TIMP3 (TIMP metallopeptidase inhibitor 3)
- TJAP1 (tight junction associated protein 1)
- TRAPPC6A (trafficking protein particle complex subunit 6A)
- UGDH (UDP-glucose 6-dehydrogenase)
- USP15 (ubiquitin specific peptidase 15)
- WSB1 (WD repeat and SOCS box containing 1)

Down-regulated or lower (44):
INPP1, NPEPL1, DHRS2, ASMTL-AS1, IGFBP1, HCG4, CEP135, PRKAR1B, CSH1, CAPRIN2, ADCY2, CYP2A7, CHD4, ESRRA, DICER1, ATG3, ESRP2, CCDC33, ATP7A, TOP2A, CD6, GNB5, DLG3, CFLAR, CPS1,
GULP1, BEND5, BABAM2, CA12, RFC5, AKR1C1, CHRDL1, GOLGA1, BCL7A, CPS1-IT1, COL4A3, AGPAT2, ABRAXAS2, ATP8A1, CACNB1, CDH2, PTPN21, CLCN7, PUM2

Gene list: CPC002 HA1E 24H-nefazodone hydrochloride-10.0
